PALS2
Homo sapiens, CM4AI KOLF21J CRISPRi Gene Perturbation Atlas, Harmonizome

Up-regulated genes (218):
IGFL4, CYP7A1, PRDM6, SH2D4B, SLC34A2, CMIP, RNF169, APOA2, DCAF12L1, PTCHD3, CNR2, RAPSN, ABCB11, YAP1, FER1L6, PTH2, B3GNT8, MMP3, ATN1, PARVG, ADGRA1, GSTT4, TRAPPC1, DBX2, TGM4,
NR1H4, DNAAF19, GJB5, LOC124906892, SEC14L3, FOSB, ULK3, CORO7, OR11A1, CLEC6A, RNF187, EFCAB12, FPR1, RPA4, SLC18A3, CD300LF, TAL2, TRIM29, SETSIP, CHRNA1, SPOCK2, MLANA, FNDC3B, TH, AGFG1,
RANBP2, TMEM176A, APOL3, SLC29A4, CD52, PLCH2, ZNF207, LOC124905976, NHLRC4, GFY, SYDE1, LDLRAP1, C2orf92, LRRN4, PTH1R, TAS2R5, SPI1, C17orf107, OC90, HAS1, CEP162, DGCR6L, C1orf167, VAX2, KCNA5,
KIF19, OR2T8, IL26, NPPA, RGS4, ZCCHC12, BRDT, NLRP6, TMEM275, TBC1D14, ZNF112, C7orf57, KCNA7, ZSCAN22, ALDH3B1, ERICH6B, RSAD2, RIPK3, DNAJC5G, NOX1, CFAP90, TPPP3, VN1R1, KIF4B, TDO2,
MRPL49, CNTN6, FAM91A1, POTEI, BNC1, TGM6, CA6, PAX5, GJC2, CCDC154, DCAF15, CFAP97D1, INSYN2B, C1orf159, HTR3E, SLFN11, MAGEB1, B9D1, CALR3, GPR50, UGT2B7, TNFRSF18, VTN, ACOT1, RIMBP2,
ZNHIT2, ESAM, CFAP141, DRD5, AIFM3, SMIM43, INHA, NPFF, EIF4E1B, EXOC1L, SHCBP1L, IFNAR2, PPP2R2B, TBX20, SCNN1G, ADAMTS8, RSPH1, IGIP, SLC22A25, ERVFRD-1, ZNF195, RCAN1, ABCF3, RNASE9, GDPD3,
SPATS1, DDX20, OVGP1, IL17REL, QNG1, PAG1, RAG2, TPRX1, SPDYE6, GRAMD2B, CSNK2A3, MIXL1, FOXE1, CIMAP1D, CD274, OR6B1, PRPF18, MAPK11, GPR17, PDILT, PRR15, SMARCB1, FAM229A, GUCY2D, DMBX1,
COPZ2, SLC47A2, BOLA2B, FAM184B, RAB5B, PROX2, CIMAP1B, CGN, LILRB3, MOV10L1, UNC45B, TMPRSS3, SLCO2B1, TMEM217, FADS2, ARHGEF18, PPP1R14D, THPO, FADS6, BCO1, SHD, TCF23, GMPPB, AP2M1, IRX1,
MAEL, TRIB1, UBL4A, XKR3, MED8, RTN4RL1, FOXD1, OSBPL8, CLCA2, MYH7, ADAM18, CATSPERH, PRRX1, PHKG2, ADAR, ZMYND10, PCDH7, CHLSN
